Gene set: MCF7 DASATINIB 100NM 24H
Species: Homo sapiens
Database: Enrichr library Sciplex Drug Perturbation Signatures 2025
Set type: genes differentially expressed after treatment with a drug or compound
Resource: https://jaspar.elixir.no/

Up-regulated or higher (500):
LNPEP, CEMIP2, PBX1, PPP1R2, MCM9, PDE7A, STAT1, AMFR, ASL, ATP6AP1, SQSTM1, ABHD2, UBXN1, SELENBP1, ELAPOR1, SFXN2, ADAMTS9, GULP1, EEIG2, AHI1, PPM1E, H4C8, PARD6B, FREM2, H2BC8,
PARP9, LLGL2, FLOT2, ZXDC, MPRIP, TMF1, LARP4B, DNASE1, UBP1, BAZ2B, ZNF516, GRIK5, TGOLN2, NR3C1, FUT8, NINL, SLC25A36, CERT1, TMEM59, WDR70, MAP3K8, RPS20, TRUB2, CCDC148, RBM10,
ATG2B, CPEB2, TRIQK, ROCK2, GTPBP4, GOLPH3L, SEMA3B, DMXL1, FAM107B, STC2, TRPS1, KMT2C, TBC1D12, TENM3, DCLK1, ARB2A, WWP1, KLHL13, SIAH2, SPOPL, PPP2R2A, ZC3H13, PAWR, RPS11, FGFR2,
WDR44, UCP2, RAB20, IRS2, SLC38A1, CDYL2, DCAF4, NR1D2, RNF43, ATP2C2, NUCB2, SLC38A2, TRPM7, ZFYVE1, JAK2, PTPN12, MGAT4A, ARMH4, FOXO3, MPG, MEIS2, ATXN2, MYO16, UBE2E2, PSMD4,
SEPTIN6, PCBP2, MIA3, CATSPERB, OPHN1, CD44, SORT1, CPE, GPATCH2, RAB10, ZSWIM6, STAU2, CRADD, EEF2, ERBB3, IRS1, VGLL4, PDLIM5, RAI1, ELF3, DNAJB6, FXYD3, CHML, TXNIP, TBC1D9,
TRIP12, HS6ST1, LDLR, CACNA1D, MCCC1, EVL, SLC25A43, RNF150, ABHD17C, BCL9L, DCAF5, IGF1R, EIF2AK2, ERBIN, HS3ST3A1, SULT2B1, PSD3, ITGB5, SARS2, PNPLA2, BRWD1, SLC4A10, FOXP1, RMDN1, RPL18,
LPGAT1, HSH2D, IDI1, DSCAM, SLC9A2, ELP3, SRSF11, STARD13, ELP2, KAZN, MAPK3, GAB2, LIN7A, BMERB1, IMMP2L, ARID4B, IRF2BPL, LANCL2, CAPN9, MLPH, PIK3R1, DAZAP2, ABTB2, SLC26A2, NRIP1,
CPEB4, MICU2, BLVRB, ATP2A2, KDM1A, ST3GAL1, GATA3, CLU, ERGIC1, GRN, DOP1B, SMARCA2, ATRX, CHPF, DTNA, ACACB, BCAS1, ADAMTS19, ATXN3, ARSG, LAMP2, EIF2AK1, NCAM2, SMIM14, EPB41L1,
CTBP2, ALCAM, SCFD1, DIP2B, CALCR, SIPA1L1, TNRC18, ATP8B1, GOLGB1, FBP1, RPL7, PRLR, ZBTB7A, MYO5A, DUSP16, UGCG, CHLSN, NEDD9, KCNK6, PDE10A, SLC43A2, MAN1A1, CLMN, TMEM268, PIK3CB,
RABGAP1L, DDX42, HMGCS1, EIF2AK3, SAMD12, TBC1D5, TPM4, TCF12, MREG, RBL2, RANBP2, RPS12, DIXDC1, TMEM117, RBM47, SPATS2L, MRPL13, ENPP1, USP32, PEBP1, SCAF11, PRICKLE2, GLCCI1, RARS1, LONRF2,
CD59, EEF1A1, SLC39A6, FAM174B, GTF2IRD2B, FAXDC2, STAU1, MBOAT1, CMBL, MARK2, TRIM37, H2BC5, SEC16A, KCNK1, H3C4, ATP2A3, BCL2, MBTPS1, RAB30, SLC2A10, USP43, UBE2H, S100PBP, LITAF, FZR1,
PRKCH, SLC24A3, AMOTL1, ATXN7, CCDC57, PGR, CDC14A, LRRFIP1, PRSS23, SLC7A2, BCOR, MAP4K3, UST, MINDY2, TFF1, RAB11FIP1, HERC1, COPA, RGS22, FLNB, LRMDA, MIDEAS, AGR3, GNA14, ATP13A3,
QPRT, KMT2A, SSH1, HRNR, CREBBP, DPYD, GPD2, BRAF, PPM1K, IQCN, HIVEP3, SFXN1, DLG5, DNAJC10, DEPTOR, RAPH1, FHIT, RPL19, RPS27, KAT6B, TIPARP, ZBTB35, ASTN2, PDCD4, SPDEF,
ZNF282, KIAA1549, MEAF6, SLC41A2, BAG1, SVIL, BCAS3, CACNB2, PHF14, ERC2, ATP9A, FGF13, FOXA1, FLVCR2, SLC35E2B, XBP1, OGFR, SYTL4, ST8SIA4, CNKSR3, UNC13B, PTPRG, DOCK1, SNED1, FLOT1,
ZNF217, ISG20, RASSF8, RHPN2, PPP2R5A, NAV3, ADCY1, MAML2, MUC1, STX5, AQP3, NPEPPS, ATOSA, FHIP1A, ATRNL1, MYBL1, CMYA5, SYNJ2BP, TTC3, KCND3, ETFA, NAALADL2, HID1, BPTF, SHROOM3,
KLHDC2, CELSR2, NOS1AP, CCNP, ANXA9, C1QTNF6, LRBA, COBL, SPTSSB, H2AC6, PRKCE, POLR2A, SYT10, AFF4, YY1AP1, SDK1, PITPNC1, SGMS1, PIAS1, ITPR2, ANK3, MYLIP, LARGE1, PDE8A, UNK,
XKR6, NR4A1, VPS13C, CDC42BPA, INO80D, CSAD, PCBD2, SCFD2, DSPP, MCF2L, PREX1, SGCG, NR4A2, AVL9, UBXN4, PNRC1, COX6C, ATXN1, CUX1, SEZ6L2, CPT1A, EPB41L5, CELSR1, ATXN7L3B, ARSD,
YES1, TMEM120B, IRX3, MAD1L1, PLCB4, RET, TFF3, NFE2L1, CD164, NQO1, CORO1B, MED13L, SASH1, CCSER2, PLXNA3, PLEC, PDZD8, WIPF1, TLK1, ICA1, PACS1, PLEKHA6, MDM4, TCF25, SCARB2,
NUMB, TXNDC16, PKIB, MVP, BASP1, IER3, TOB1, GREB1, FAM222B, P2RX4, SPOP, DCDC2, MTUS1, MUC5AC, SH3BP5, RPS15, PAN3, CCDC170, ARID2, GDF15, FMNL3, IGFBP5, NAV1, CCDC125, EXOC1,
ACBD3, WIPI1, RNF10, CCDC47, SGPP1, PRUNE1, WDFY3, ZNF839, PTP4A1, RGS6, GOLGA8B, CTNND1, MUC5B, JMJD1C, SLC22A5, GNPNAT1, ZFHX3, TAPBP, RABEP1, LRRFIP2, DST, ESR1, ITPK1, ZHX2, ZKSCAN1

Down-regulated or lower (498):
KTN1, TMBIM6, PTPRS, AGAP1, RPL23A, PRC1, PTPRF, SMARCA4, ESYT1, FUS, PLXNA4, NUP155, ANP32B, CANX, LDHA, RAD18, HMGB1, LY6E, CTSD, RPRD2, HNRNPA1, GAPVD1, YWHAG, DYM, LGALS3BP,
ANKIB1, GATAD2A, QSER1, KNTC1, DNMBP, NUDC, SSR2, ACTG1, PSMD5, YWHAE, CYBA, BAZ1A, DHRS7B, CAMKMT, MYH9, MAPKAP1, TRRAP, WWOX, MPP2, ABHD3, ADAM15, CDV3, NEBL, RPS24, TCF7L2,
TMEM164, ARL8B, HS6ST3, RPS6, POLR1A, FAF1, TAF3, KIF23, ADNP, MDM2, SLC6A14, SKA2, ASAP1, AOPEP, RPS19, TUBD1, LNX1, NRP1, UBE2G1, XRCC2, TBL1X, CUL3, EEF1B2, MROH1, ADISSP,
THBS1, CDK5RAP2, HIP1, TMEM65, LDLRAD4, RPLP1, KRT19, AREG, RTN4, MAST4, DENND1A, VPS54, NHSL1, PRRC2B, BRD4, FBXO11, ACTN4, DIAPH1, RNF24, PPDPF, EIF4G1, VKORC1L1, SPTBN1, SP3, ENOX2,
VAV2, WDR62, SEC11A, NCAPD2, XRCC5, ACACA, BMP7, SULF2, FDPS, MCU, MRTFA, PRKDC, DNAJC5, CDK13, NCOA3, MZT2B, NR2F2, WAPL, PCSK6, PTPRK, BIRC6, ACSL3, FBXW7, FANCI, GLO1,
SOS1, AATF, PKP4, SCARB1, GNPDA1, RAB31, SPRED2, INTS1, DNAJC11, SNRPB, LPP, BICD1, BRCA2, PCDHB16, CENPF, AHCYL2, DEK, ZFP36L2, PTTG1IP, SEMA3C, SLC35E1, CD151, SREBF2, TRAPPC8, HACD3,
HACD2, NUP107, TOP1, SHROOM2, PPFIA1, RPL7A, COX15, HDLBP, POLK, XPR1, RAB1A, DIDO1, PTPN11, TOM1L2, GAN, ARL15, TPD52L2, PRR11, ASCC3, CDT1, RAD23A, DLGAP3, HNRNPD, KIF14, GPSM2,
DNMT1, MAP3K2, SHISA9, TPD52L1, EPHA4, BRI3BP, YWHAQ, TMEM131, PCDH7, SYNE2, TUBB, CCNF, TNPO3, USP6NL, YWHAZ, CAMK1D, PBX3, CDR2, PSMD1, SACK1B, AGR2, TRIM33, CUEDC1, RPS29, CSE1L,
KYNU, CPA6, TIAL1, ZRANB3, CLTC, FAM133B, MYH14, FANCA, BMPR2, TMSB10, PLOD2, ESRP1, NECAB1, RAD51C, APBB2, DDX56, RCOR1, SMC4, HSPD1, PDLIM7, GALNT10, FLNA, LRP1B, AKAP13, CYRIB,
TET2, CLTA, ITGB6, MAPK9, SIL1, PABPC1, CENPP, KHDRBS1, VPS72, CCSER1, RSF1, TANK, DENR, BDP1, MCM4, PDXK, PMEPA1, TCF20, NFAT5, TANC2, CKAP5, HLCS, RBM15, VEZT, APRT,
TIAM1, ZNF106, TMEM64, XPO1, RAB33B, EMP2, KRT80, ACTR3, CDK6, ABCB9, USP37, NRBP1, FANCC, CRIM1, TMPO, KPNB1, BAZ2A, CALM1, MCL1, DBF4, CKAP4, SLC9A7, TMTC2, FANCM, GAPDH,
DGKH, H2AJ, COPE, MKI67, SPNS1, PTRH2, MAGI3, PPM1G, STK24, NTN1, RFWD3, CLIC4, PSMB7, CFDP1, SIDT1, GRAMD1A, NOP56, ODF2, COL4A5, SATB2, NPLOC4, GPATCH2L, RPL32, RNASE3, VPS53,
RFX7, ATP8A2, CCND1, PTPRA, VMP1, NRCAM, HSPB1, TPI1, PCNT, MBNL1, ACAP2, MLEC, PKM, BRCA1, VDAC2, VAPB, NDUFAF6, YWHAB, AGO1, HSP90AB1, TMSB4X, HEATR6, NUCKS1, UBE2K, AK1,
CTNND2, GPATCH8, ZZZ3, PTK2, ADIPOR2, ANKRD11, SF3B3, ATG7, CBFA2T3, WNK1, MGRN1, PPP1R13B, KIF20B, MLLT3, SPICE1, NPAS3, ARHGAP35, GTF2IRD1, RARS2, SERPINA3, HELLS, COX8A, TGFB2, VCP, ATP1A4,
RPN1, NFIB, GPRC5A, FANCD2, RPL37A, KRT8, CTNNA1, PFN1, UBR3, UBE2Z, PTPRJ, ITGB4, ENO1, PHTF2, NSD2, POGZ, SPTBN2, CHD9, RPS6KB1, SRPK1, ZMYM2, CA12, CACNG4, TRAP1, APPBP2,
DNA2, ADGRG6, MAP3K1, EEA1, ARID5B, CDC42BPB, PSMD6, EIF3H, MYO10, SRGAP1, MAP3K20, INPP4B, R3HDM2, HIF1A, GPBP1, CYP1B1, CPSF6, VTI1A, KIAA1671, THADA, NHS, HNRNPA2B1, PPM1D, SNX4, NECTIN2,
NPNT, FAM120A, JARID2, RBL1, UBE3C, NAP1L1, AGO2, RPS5, TAF1, LRIF1, IDH2, DTD1, KDM2A, MYCBP2, SMAD3, SCD, CCT5, UBE2R2, TCERG1, ATAD2, DTNB, RAD51B, PTGES3, RNGTT, EZH2,
S100A10, RSL1D1, TAF15, RNF38, MICU1, CD81, P4HB, CC2D1A, VCL, ANXA2, ASH1L, TPM3, ANKRD17, DGKE, POTEF, SMURF2, MTDH, MGAT5, RPS17, NAA50, WASF2, WDR33, CRK, SSH2, CASK,
NARS2, MTHFD1L, RAB22A, ASPM, MAML3, MYO5C, CHD4, HSP90AA1, TRIO, EPB41L2, CLASP1, EIF2B3, PTBP3, MESD, MED13, RANBP17, RC3H2, KRT18, CXXC5, SMYD3, GRHL2, CENPB, NSMCE2, HDGFL3, PUS7,
ARID1B, SLC1A5, UBE2G2, MED12L, PSMA7, HECW2, BSG, BRIP1, SENP6, CDC123, H1-10, RPS21, MIS18BP1, PPIB, ARMC9, UBA1, TUBA1B, IQGAP1, PHB1, NCAPG2, BTBD7, H3-3B, PROC
